# BB-80-NH42_10uM

Organism: Homo sapiens
Source: Harmonizome dataset NIBR DRUG-seq U2OS MoA Box Gene Expression Profiles
Set type: drug perturbation
Association: gene-drug perturbation associations by differential expression of gene following drug perturbation
Measurement: gene expression by RNA-seq

Dose=10uM, Jtv-519 free base, RyR2/FKBP12.6 Complex Antagonists;Calcium Channel Blockers targeting RYR2 (Novartis, 1715)

Increased expression (13):
- TPI1 (triosephosphate isomerase 1)
- PGK1 (phosphoglycerate kinase 1)
- RPS3 (ribosomal protein S3)
- DDIT4 (DNA damage inducible transcript 4)
- CA9 (carbonic anhydrase 9)
- DHCR7 (7-dehydrocholesterol reductase)
- GAPDH (glyceraldehyde-3-phosphate dehydrogenase)
- FADS2 (fatty acid desaturase 2)
- MVD (mevalonate diphosphate decarboxylase)
- ALDOC (aldolase, fructose-bisphosphate C)
- LOC112694756 (uncharaterized LOC112694756)
- FDPS (farnesyl diphosphate synthase)
- SCD (stearoyl-CoA desaturase)

Decreased expression (1):
ACTG1

Link: https://pubchem.ncbi.nlm.nih.gov/compound/1715
